DIDO1
Homo sapiens, Harmonizome dataset LINCS L1000 CMAP CRISPR Knockout Consensus Signatures

death inducer-obliterator 1. Apoptosis, a major form of cell death, is an efficient mechanism for eliminating unwanted cells and is of central importance for development and homeostasis in metazoan animals. In mice, the death inducer-obliterator-1 gene is upregulated by apoptotic signals and encodes a cytoplasmic protein that translocates to the nucleus upon apoptotic signal activation. When overexpressed, the mouse protein induced apoptosis in cell lines growing in vitro. This gene is similar to the mouse gene and therefore is thought to be involved in apoptosis. Alternatively spliced transcripts have been found for this gene, encoding multiple isoforms. [provided by RefSeq, Jul 2008] (NCBI Entrez Gene Database, 11083)

Link: https://ncbi.nlm.nih.gov/gene/11083
Set type: gene perturbation
Association: gene-gene associations by differential expression of gene A following perturbation of gene B
Measurement: gene expression by L1000 assay

Increased expression (250):
CRABP1, COG7, AREG, PTGER4, CRABP2, CXCL12, FIS1, ASS1, EREG, EIF5, TNFAIP3, GAB2, AZGP1, FKBP5, CA2, RRS1, TPBG, HSPH1, RAPGEF5, SCGB2A1, AKAP12, PTHLH, ENPP2, PELI1, SFRP4,
ADD3, KLF6, ANO1, SFRP1, PABPC4, CNOT4, ARMCX2, ARFGEF1, RGCC, ATP6V1H, ESRP1, DEFB1, ALCAM, RAB11FIP1, IER5, MYO1B, PADI2, EIF6, EIF5A, THBS2, PDE2A, ZBTB10, DEPTOR, CDKN1A, GNA13,
CYB5R2, LITAF, RIPK2, GPRC5B, RGS5, SGK1, HSPA1A, CALB1, TAC1, ZNF165, RSL1D1, NOLC1, BHLHE41, OLFML2A, MT1X, MUC16, MYOF, UBFD1, AGPS, PPP1R16B, POSTN, KRT23, PNMA8A, MFAP5, GRAMD2B,
EFHD1, NTRK2, KRT14, CX3CL1, ANXA1, ELMO1, ISG20, MS4A12, AZIN1, GINS4, FXR1, KLF9, CSRP2, NPIPB3, IDE, PDE4B, CA4, PCK1, HSPD1, IFNGR1, BPNT2, YPEL5, PIEZO2, STMN2, CPE,
ATP6V1C1, MCL1, AK4, ACKR3, OXA1L, LINC00623, C21orf91, SCGB2A2, RNF125, SERPINA5, SELE, MOAP1, ASAP2, FAM107A, IFI16, CLDN8, SOX17, WAPL, ITM2C, H2BC5, P2RX5, EMX2, AKIRIN1, GREB1, ZNF394,
EXOC5, KLF7, PROM1, KLK5, SLC5A6, GABRP, SLC38A1, DOK5, MCM2, EDN3, SNAP25, TFPI2, IQCK, SLC12A2, SAV1, GAS6, SH3YL1, STAT3, GPM6B, ADH1B, PPP1R15A, RYBP, TANK, CHD7, AP1S1,
LDB2, RTCA, DIO1, NFKBIA, HPD, PRNP, STC1, HOMER1, ALDH7A1, TOX, MAP1LC3B, C14orf132, ADGRL4, PTEN, GNAQ, FLT1, PBX3, IGF2BP2, SLC27A6, HIP1, CXCR4, DPYS, LANCL2, SULF1, RAPGEF3,
CDV3, SLC2A3, CLEC11A, SS18, ZNF706, PDGFRL, PDCD4, CTSS, BAX, FGF13, TGIF2, UBR5, WFDC2, INPP4B, TRPS1, XIC, MYO5A, AHSA1, COPA, INSR, CLDN7, OAT, CLDN10, CDH3, COL14A1,
ZBED2, TRAM1, EIF2S3, GLUL, SYT1, SPSB1, LEFTY1, UGP2, RRAGD, IL1A, PLK2, RBMS1, PRTN3, CLCA4, ERBB4, HIPK3, YIPF5, ZNF277, ZFAND1, HSD11B2, THBS1, ROPN1B, YWHAZ, AQP8, HOMER3,
OGA, HSP90AB1, CYP4B1, TOR1A, GPR137B, ADAM10, SLC17A5, NRCAM, IER3, GPR183, COPS5, FLI1, SLC67A1, ELANE, ZNF652, NBN, TGFA, LRRC41, EMC2, DAZAP2, DNAJB1, GPNMB, ENPEP, VTCN1, ARMCX1

Decreased expression (249):
HOPX, AGR2, SSBP2, FSTL1, HS2ST1, TSPAN8, DNAJA3, S100P, RAPSN, TGFBI, GJA1, MARCKSL1, KDM5D, AKR7A2, PLBD1, SOX9, RPS4Y1, LYZ, SFN, HPGD, VCAM1, SRC, CEACAM6, GSTA4, BMI1,
COPS7A, PRDX2, MMP1, PTCH1, COL6A3, EIF1AY, MLPH, NMU, COLEC12, NUSAP1, KRT10, S100A2, ACSL5, LEF1, LTF, SELENOF, TSPAN13, HBD, ABCC3, PRF1, ALOX5, SERPINB5, ALDH2, IMPA2, KANK2,
PDGFC, GNG10, FCGR3B, LTBP1, HS3ST1, NR2F1, MAGED1, ABCC4, ID2, NSMF, JCHAIN, CD320, GNG12, PKM, IFI6, FGFR3, MTCL1, TPI1, ALDH3A1, CEACAM5, G6PD, GGA1, CTSE, TMEM158, MTA1,
TESC, RXRA, PRDX4, PGGHG, PCNA, CCR1, MPP1, TGFB1, NPY, IFI44L, QPCT, TMEM14B, HAMP, TNS3, PI3, TIMM17B, S100A12, MANSC1, KRT1, ZNF185, DVL1, CCNA2, COL6A2, SFTPA2, STXBP2,
SPINK5, C1R, BIRC5, PDE4D, LTBP2, BMP4, NTS, CLCN3, GSAP, AFP, RIN2, POLE2, DACH1, DYNLT1, SRP9, PLCB3, MXRA7, TPSAB1, LAMC1, RGS2, CDC7, NPTX1, ZBTB20, LGR5, MRPL12,
IL1RN, KRT16, TM4SF1, ACACA, AKAP7, EMP3, COMMD3, CXCL9, NFATC3, SH3BGRL, SMYD3, ALDH3A2, SRGN, P4HTM, TGM3, ACTL6A, CLEC7A, FST, SERPINE2, AKR1B1, PLEK2, GLRB, RAMP1, PSMD10, TYROBP,
PKP1, COL1A2, NQO2, BCHE, F5, CCL2, SLC44A4, CTSH, PGD, STEAP1, SKIC2, DES, SERPINA1, COL5A2, APOC1, C1S, CYP11A1, CAMK1, MOXD1, SFTPD, LY86, PRSS3, PLS1, AKT1, PLS3,
GNLY, ALAS2, HLA-DMB, SPINK1, BNIP3, CHKB, PTGDS, FADS1, TBL1X, PPP3CA, EML3, ITGB3BP, TM4SF4, RDH11, POLR2L, AKR1C3, BGN, NADK, DKK1, SORD, KIF18B, IGFBP1, PLD3, PITX1, PPP1R3C,
RERE, TMEM165, COPS4, ENO1, CYB5A, P4HB, FRZB, PMP22, HLTF, TCN1, AKR7A3, REEP1, SULT2B1, CHAC1, PACSIN2, PAN2, AMIGO2, SMARCA1, ITGA8, BPHL, PLA2G2A, STAB1, PCP4, CCNF, ANXA5,
COL5A1, CROCCP2, IL2RB, CETN2, AXL, KRT6A, HSDL2, ZBTB18, ECM1, SPINK2, NBEAL2, TSPAN12, PPA2, CYP4F3, MBOAT7, ATP9B, SLC7A1, CCL5, RACGAP1, DMBT1, NKX3-1, PDLIM2, PPL, ALG6
